Gene list: LFNG
Species: Homo sapiens
Database: Harmonizome dataset CM4AI KOLF21J CRISPRi Gene Perturbation Atlas
Description: LFNG O-fucosylpeptide 3-beta-N-acetylglucosaminyltransferase. This gene is a member of the fringe gene family which also includes radical and manic fringe genes. They all encode evolutionarily conserved glycosyltransferases that act in the Notch signaling pathway to define boundaries during embryonic development. While their genomic structure is distinct from other glycosyltransferases, fringe proteins have a fucose-specific beta-1,3-N-acetylglucosaminyltransferase activity that leads to elongation of O-linked fucose residues on Notch, which alters Notch signaling. This gene product is predicted to be a single-pass type II Golgi membrane protein but it may also be secreted and proteolytically processed like the related proteins in mouse and Drosophila (PMID: 9187150). Mutations in this gene have been associated with autosomal recessive spondylocostal dysostosis 3. Multiple transcript variants encoding different isoforms have been found for this gene. [provided by RefSeq, Oct 2009] (NCBI Entrez Gene Database, 3955)
Set type: gene perturbation
Association: gene-gene perturbation associations by differential expression of gene A following perturbation of gene B
Measurement: gene expression by RNA-seq

Increased expression (271):
C2orf72 ZNF436 FGF18 CRHR1 PRPH2 SHROOM1 OTOA CD300A RASSF10 ITGB3 BTK FETUB LAMP5 TTLL9 GJA3 TMC2 HSD17B1 SLC49A3 SCARA5 ADAM18 CEBPA USP21 CCDC121 ABCB11 PEAR1
HORMAD1 GFRA3 CD163 NAPSA ZNF503 GPR55 SLC26A1 ADGRE1 SERPINA10 CELF3 TMEM176B MLLT10 TMEM176A TNFRSF6B OSR2 OR2AG1 HPGD TMEM72 PARP10 FABP12 F2 SPDYE11 MUC20 VSX1 PRDM16
BMP3 ITIH3 NOTUM ARSI LRRC52 HBA1 FOXR1 MYOM3 TYRP1 FOLR3 NFAM1 GABRA6 SLC23A1 SLC39A6 SLC9C2 TMEM132C LOC114841035 HAO2 DDC AANAT PNLIPRP2 STX11 KRT86 SRGN SPRR2F
APOBEC3A ANO2 MARS1 SQOR H1-6 LOC124903233 EZHIP ELOA2 MPIG6B CPLANE2 DNAAF8 CLXN LORICRIN CCN3 H3-5 MYEOV TSPAN1 ABCA8 IRF8 SVEP1 OASL LRFN1 PVRIG HHEX KLF17
FPR1 SLC22A16 FABP9 NXPE1 HPR IL31RA GDF7 LRRC71 ARHGAP15 S100P GJD2 RNF113B MIP TLR7 IL4 HAPLN1 INHBB PNLDC1 MAPK11 CTSS POF1B RESP18 CPSF4L CYP1A1 DUOX2
KLHL41 WFDC6 TDRD10 CST4 OXGR1 GRIN1 ZMYND10 COL11A2 LRRC32 NGB WFDC9 FOXP2 PCDHGB2 CLIC5 ERICH6 SLC6A12 CPA4 PAGE4 TG MORN5 SIGLEC11 SYNGR4 TMPPE CFAP126 NYX
TMEM255A SRD5A2 SPEF1 SERPINI2 ZC3H11D CBX8 TRIM55 FIBIN RSPH10B PHOX2A F10 TEKT2 KISS1 CNGB3 OR52N4 OR1G1 TGM4 FAM161B FGF6 TTC36 ZPLD1 HTR4 CLCNKB IL10RA RNASE7
IL17B ZNF648 ANXA2R SPDEF GPRC5D GPD1 CD180 IL23R TNS2 ERAP2 NPB PRAP1 ACKR3 KIAA1755 ROM1 AMER3 NLRP2 GPATCH11 FIBCD1 NKD2 PI15 PCDHB15 ZNF256 FBP1 EPB41L3
ESF1 RPS6KA3 PECR MARVELD1 MPRIP CXXC1 HSF2 PTTG1IP USPL1 SYDE2 NPIPA6 ACTG2 ARHGDIG PGBDF PNMA8C ADGRD1 TCEANC GINS2 VPS33A ARMCX5 RUMY2 DNAI4 KCNA2 ATP8B4 GATA4
TM4SF19 ECH1 SEPTIN9 XG ATP4A CEP290 USP1 SNTB2 CDK4 SNTA1 TRAPPC12 NDUFAF8 KHDRBS3 AACS GOLGA8A UTRN TMEM60 SGPP1 ESYT2 SERPINB1 ACBD5 ZNF627 LASP1 CREBZF WIPF2
ZZEF1 NOC4L SLC4A11 ENTPD1 FBXW7 ZCCHC14 MAGI2 SNX13 PRSS53 GIPR SOX4 SMAD1 CD48 GPX2 KCND1 KCNN3 DBR1 RBM11 SERPING1 UTP3 THAP2

Decreased expression (109):
- NUDT8 (nudix hydrolase 8)
- GRHL3 (grainyhead like transcription factor 3)
- HFE (homeostatic iron regulator)
- CFAP43 (cilia and flagella associated protein 43)
- H4C11 (H4 clustered histone 11)
- SCNN1G (sodium channel epithelial 1 subunit gamma)
- MFAP4 (microfibril associated protein 4)
- LYNX1 (Ly6/neurotoxin 1)
- TNFAIP6 (TNF alpha induced protein 6)
- ETNK1 (ethanolamine kinase 1)
- KHDC3L (KH domain containing 3 like, subcortical maternal complex member)
- FOXJ1 (forkhead box J1)
- ITIH6 (inter-alpha-trypsin inhibitor heavy chain family member 6)
- ICAM4 (intercellular adhesion molecule 4 (Landsteiner-Wiener blood group))
- ZNF396 (zinc finger protein 396)
- HES3 (hes family bHLH transcription factor 3)
- SCG2 (secretogranin II)
- TMEM225B (transmembrane protein 225B)
- EIF4E (eukaryotic translation initiation factor 4E)
- SCIMP (SLP adaptor and CSK interacting membrane protein)
- SERTAD4 (SERTA domain containing 4)
- TNS1-AS1 (TNS1 antisense RNA 1)
- ZBTB16 (zinc finger and BTB domain containing 16)
- RHOXF2 (Rhox homeobox family member 2)
- DNAI2 (dynein axonemal intermediate chain 2)
- PIGA (phosphatidylinositol glycan anchor biosynthesis class A)
- HRH1 (histamine receptor H1)
- SLC6A2 (solute carrier family 6 member 2)
- SYTL5 (synaptotagmin like 5)
- ZNF534 (zinc finger protein 534)
- RAB36 (RAB36, member RAS oncogene family)
- CISH (cytokine inducible SH2 containing protein)
- ZCCHC18 (zinc finger CCHC-type containing 18)
- PKIB (cAMP-dependent protein kinase inhibitor beta)
- UBE2D2 (ubiquitin conjugating enzyme E2 D2)
- ATAD2 (ATPase family AAA domain containing 2)
- TMEM17 (transmembrane protein 17)
- NABP2 (nucleic acid binding protein 2)
- RAP1GAP (RAP1 GTPase activating protein)
- VAV3 (vav guanine nucleotide exchange factor 3)
- AP5M1 (adaptor related protein complex 5 subunit mu 1)
- UBTD1 (ubiquitin domain containing 1)
- SCHIP1 (schwannomin interacting protein 1)
- TRPV4 (transient receptor potential cation channel subfamily V member 4)
- DCAF12L1 (DDB1 and CUL4 associated factor 12 like 1)
- ZNF426 (zinc finger protein 426)
- CC2D1B (coiled-coil and C2 domain containing 1B)
- DNAJC18 (DnaJ heat shock protein family (Hsp40) member C18)
- NR1H2 (nuclear receptor subfamily 1 group H member 2)
- WNT3 (Wnt family member 3)
- HCFC2 (host cell factor C2)
- IFFO1 (intermediate filament family orphan 1)
- LCAT (lecithin-cholesterol acyltransferase)
- FNDC5 (fibronectin type III domain containing 5)
- ZBED4 (zinc finger BED-type containing 4)
- PAPOLA (poly(A) polymerase alpha)
- MEI4 (meiotic double-stranded break formation protein 4)
- GLTP (glycolipid transfer protein)
- UBE2V1 (ubiquitin conjugating enzyme E2 V1)
- EEA1 (early endosome antigen 1)
- TIMM21 (translocase of inner mitochondrial membrane 21)
- SH3RF1 (SH3 domain containing ring finger 1)
- RPS6KA4 (ribosomal protein S6 kinase A4)
- C2CD2L (C2CD2 like)
- UNC5A (unc-5 netrin receptor A)
- SLC4A2 (solute carrier family 4 member 2)
- ZSCAN9 (zinc finger and SCAN domain containing 9)
- RIT2 (Ras like without CAAX 2)
- NR2C2 (nuclear receptor subfamily 2 group C member 2)
- HIVEP2 (HIVEP zinc finger 2)
- NCAPH (non-SMC condensin I complex subunit H)
- ZNF251 (zinc finger protein 251)
- KICS2 (KICSTOR subunit 2)
- FBLN1 (fibulin 1)
- COLEC12 (collectin subfamily member 12)
- IRAK2 (interleukin 1 receptor associated kinase 2)
- RNF207 (ring finger protein 207)
- FKBP6 (FKBP prolyl isomerase family member 6 (inactive))
- RIN1 (Ras and Rab interactor 1)
- RTP1 (receptor transporter protein 1)
- LAMA4 (laminin subunit alpha 4)
- CLVS2 (clavesin 2)
- GBA1 (glucosylceramidase beta 1)
- PADI4 (peptidyl arginine deiminase 4)
- TLR2 (toll like receptor 2)
- KLF5 (KLF transcription factor 5)
- APC2 (APC regulator of Wnt signaling pathway 2)
- ZNF611 (zinc finger protein 611)
- DOP1A (DOP1 leucine zipper like protein A)
- ZNF512 (zinc finger protein 512)
- KCNC1 (potassium voltage-gated channel subfamily C member 1)
- AIFM2 (AIF family member 2, ferroptosis suppressor)
- PRICKLE3 (prickle planar cell polarity protein 3)
- SRPK2 (SRSF protein kinase 2)
- EPM2AIP1 (EPM2A interacting protein 1)
- NUDT9 (nudix hydrolase 9)
- TFRC (transferrin receptor)
- CLN8 (CLN8 transmembrane ER and ERGIC protein)
- OMD (osteomodulin)
- E2F6 (E2F transcription factor 6)
- CSF2RA (colony stimulating factor 2 receptor subunit alpha)
- TMEM216 (transmembrane protein 216)
- NEO1 (neogenin 1)
- GPX8 (glutathione peroxidase 8 (putative))
- CAPZA2 (capping actin protein of muscle Z-line subunit alpha 2)
- SPATS2 (spermatogenesis associated serine rich 2)
- PTPRU (protein tyrosine phosphatase receptor type U)
- FPGT (fucose-1-phosphate guanylyltransferase)
- ANKS6 (ankyrin repeat and sterile alpha motif domain containing 6)
